Gene list: CPC013 PC3 6H-st4029573-10.0
Species: Homo sapiens
Database: Enrichr library LINCS L1000 Chem Pert
Set type: genes differentially expressed after treatment with a drug or compound
Resource: https://clue.io/

Up-regulated or higher (55):
ADH5, AKAP8L, ARHGAP33, ARHGAP35, ARL4D, ARL6IP4, ATP2B3, B3GALT4, BCLAF1, CAPN10, CASP1, CD44, EDA, EN1, ENDOU, EPS8, FAM149B1, GABBR2, GRM5, HDC, HOMER2, HOXB8, HSP90B1, HTR3A, IGHM,
ITGB3, LAP3, NPBWR2, NPEPL1, NR2F6, NRP2, PDE4DIP, PMP22, PMPCA, PNLIPRP2, PTK2B, PTPN21, RARB, REEP4, RHOV, RNF167, RPA1, RREB1, SIRT3, ST3GAL6, TAF1D, TCP10L3, TMEM106C, TMEM97, UTP14A,
WNT7A, WSB2, XPNPEP2, ZNF33B, ZNF586

Down-regulated or lower (21):
- ALDH7A1 (aldehyde dehydrogenase 7 family member A1)
- ANKRA2 (ankyrin repeat family A member 2)
- ARL4C (ARF like GTPase 4C)
- ARRB2 (arrestin beta 2)
- BBS4 (Bardet-Biedl syndrome 4)
- BZW1 (basic leucine zipper and W2 domains 1)
- CTRB2 (chymotrypsinogen B2)
- CUL4A (cullin 4A)
- CYP2C9 (cytochrome P450 family 2 subfamily C member 9)
- DHX29 (DExH-box helicase 29)
- DNPH1 (2'-deoxynucleoside 5'-phosphate N-hydrolase 1)
- ESRRA (estrogen related receptor alpha)
- FERMT2 (FERM domain containing kindlin 2)
- GNL3L (G protein nucleolar 3 like)
- HSD17B12 (hydroxysteroid 17-beta dehydrogenase 12)
- ILK (integrin linked kinase)
- MAMLD1 (mastermind like domain containing 1)
- MVB12B (multivesicular body subunit 12B)
- RASGRF1 (Ras protein specific guanine nucleotide releasing factor 1)
- SLC35F2 (solute carrier family 35 member F2)
- TARBP1 (tRNA guanosine 2 -O-methyltransferase TARBP1)
